Gene set: Pimitespib_NCI-H460
Species: Homo sapiens
Database: Harmonizome dataset Tahoe Therapeutics Tahoe 100M Perturbation Atlas
Description: Pimitespib perturbation in NCI-H460 cell line (Tahoe Therapeutics)
Set type: drug perturbation
Association: gene-drug perturbation associations by differential expression of gene following drug perturbation
Measurement: gene expression by RNA-seq

Increased expression (100):
CD55, HSP90AA1, HSP90B1, VIM, GAPDH, CYP1B1, DPP10, HSPA5, HSPD1, RPL35A, RPLP0, PSD3, TPT1, PDE3A, SH3KBP1, HERC4, FTL, SMAD2, SMOC1, RPS8, KYNU, ARIH1, SQSTM1, HSP90AB1, PDE4D,
RPL12, INHBA, RPLP1, MAP7, LDHA, S100A10, ATP2B1, ABL2, LOC102724023, BZW1, CDH13, LSAMP, UBC, PRKN, XYLT1, FTH1, NR4A2, ASTN2, ATP1B3, EEF2, RPS4X, DNER, AGTPBP1, LMNA, PGK1,
RAB7A, RPL34, TMSB10, SERPINE2, CTIF, GNPDA1, ANXA2, OXSR1, WARS1, CHD1, SOD2, EIF1, HSPH1, PDIA3, CANX, NR4A3, RPL23, HSPA1A, CALM1, ZSWIM6, P3H2, RPL26, GRB10, ADARB2, NRXN3,
SOX4, IL6, BTG1, RPL7, PCDH9, CACNA2D3, NEFL, RPS24, RAD51B, NR4A1, HLA-A, SLC2A13, SFTPA2, RPL39, INTS6, IARS1, FNDC3A, AHNAK, ANTXR1, PPP1R15A, RIGI, IGFBP3, SCD, ST13, PDIA4

Decreased expression (100):
EFNA5 CDH11 GDA NAMPT ASPH TXNRD1 LIMCH1 GRAMD1B EPB41L3 RPS2 TRIO PTPN12 NEK7 PCBP3 RTN4 MFF SEMA3A FNDC3B MCL1 MDM2 TGFBI TM4SF1 LUC7L3 NRCAM NPM1
FN1 PPFIBP1 TOP2A TFPI BCAR3 ARHGAP29 FLNB AGFG1 MT2A ZFC3H1 SPTBN1 KMT2E RBM39 DCBLD2 CENPF NDRG1 TNPO1 CRIM1 MYOF PDE10A SAMD4A ERRFI1 MKI67 ITGB1 ADAMTS6
IGF2BP3 ANKRD28 TBC1D8 LAMC1 PUM2 SLC2A3 CTSC SRPK2 COL4A6 CSNK1A1 MSN VMP1 RPL37A AVL9 ATP13A3 PTGR1 ASPM WDFY2 AKT3 LAMB1 CFLAR TFPI2 SERPINB2 PNISR ANLN
COL4A5 CARD16 ENAH GOLGA4 SFPQ PRRC2C DST HEATR1 BRWD3 CLTC HNRNPH1 ELL2 GPRIN3 NBAS MED13L ITGA2 CDK17 RPL38 BTAF1 CDC73 XPO1 DPY19L1 SETD5 HIF1A GPAT3
